# Blockade-Unresponsive Marked Rescued Il-15 GSE145896 1

Organism: Homo sapiens
Source: Enrichr library RNAseq Automatic GEO Signatures Human
Set type: genes differentially expressed between conditions of a GEO RNA-seq study

Up-regulated or higher (250):
ABCB1, ACSL4, ACTN4, ADGRG1, ADPRS, ADRB1, AHCYL1, AKAP8L, ALOX5AP, AMOTL2, ANKRA2, ANKRD28, ANKRD30BL, ANXA6, APEH, APOBEC3C, APOBR, ARMCX3, ASXL2, ATP10A, ATP8A1, ATP8B4, AUH, BAD, BAG3,
BCL2L11, BHLHE40, BLOC1S1, BLVRA, BRK1, C12orf75, C2orf42, C2orf76, CAMSAP2, CAP1, CARD16, CBLB, CCDC92, CCL4, CCL4L2, CCR1, CD2, CD3D, CD52, CD63, CDH11, CDKN2A, CDR2, CDYL, CENPO,
CENPQ, CLDN10, CLIC5, CMIP, CNOT6, COL3A1, COLGALT2, COMMD7, CORO1B, CREBZF, CRIM1, CSTF2T, CTD-2370N5.3, CTLA4, CTNNBIP1, CTSD, CXCL1, CXCL17, CXCR6, CYC1, CYP1B1, DCAF17, DEGS2, DENND1B, DLG3,
DLGAP5, DNPH1, DPF3, DUSP10, DUSP5, EED, EGFR, ENO1, ETV1, FAM131B, FAM3C, FASLG, FBXO4, FH, FLII, FLNA, FMNL3, FN3KRP, FUT8, GALNT2, GBP1, GNGT2, GNLY, GOLIM4, GS1-393G12.13,
GTF2IP1, GZMA, GZMB, HCFC1, HERC2P2, HLA-DRB1, HMGN1P38, IGFLR1, IL2RB, ING4, ITGA1, ITGAE, ITGB1, JAG1, JAG2, JAML, KLRC1, LAG3, LAMTOR1, LAYN, LCK, LDLRAD4, LEMD2, LGALS1, LRRN3,
LSP1, LUM, MAP1S, MAST4, MCM3, MED7, MFSD1, MMP2, MOCS2, MRPL9, MRPS18A, MRPS31P4, MYO1E, MYO7A, MYO9B, MYOF, NAPSA, NBL1, NBPF20, NCS1, NDFIP2, NELFB, NFIL3, NFKBIE, NHS,
NTMT1, NUDT16, OAS2, OAS3, OPN3, ORMDL3, OXNAD1, PBK, PDE4D, PDIA6, PDLIM4, PELO, PI4K2B, PIGF, PIN4, PLEC, POLR3GL, POSTN, PPM1G, PPM1M, PPP1CA, PRDM1, PREX1, PRF1, PRKAR1B,
PRKCQ, PRMT6, PTMS, PTPRJ, PTTG1, QTGAL, RAB3GAP1, RAB5IF, RAC2, RAI14, RALA, RBPJ, RGS16, RIC1, RNF187, RNF214, RNF6, RP11-347C12.1, RP11-603J24.9, S100A10, SAMD9L, SCCPDH, SEC14L2, SEL1L3, SERPINB8,
SH3BGRL2, SH3BGRL3, SH3BP1, SLA2, SLC16A6, SLC1A4, SLC27A2, SLC2A8, SLC49A3, SLC4A7, SLC9A8, SLF1, SPRY1, SQLE, SSBP4, SSNA1, STAM, SYTL2, TAX1BP3, TBC1D10C, TBCD, TFDP1, TFIP11, TIMP1, TIPRL,
TMEM179B, TNFSF10, TNFSF4, TRIB2, TRIM25, TRIP4, TRMT61A, TSC22D1, TVP23C-CDRT4, UBAP1, UBE2Q1, UBXN11, VAV2, VCAM1, VPS16, WDR1, XCL1, XCL2, ZBED2, ZCRB1, ZFHX3, ZMIZ1, ZNF282, ZNF683, ZNF740

Down-regulated or lower (250):
A1CF, A2M, ABCB5, ABHD14A, AC063976.7, ACBD7, ACSM2B, ACSS3, ACTMAP, ADAM12, ADRA1A, AGAP1, AL049794.1, AL590235.1, ALDH1A2, AMN1, AMY2B, AP002962.1, APOBEC3A, ARHGEF10, ARL11, ARL5C, ARMCX4, ATCAY, ATG16L2,
ATM, ATP1B4, B3GAT1, B3GNT5, BAX, BEX2, BEX5, BID, C2CD3, C4BPB, CAMKMT, CASZ1, CBFA2T2, CC2D2A, CCDC126, CCL16, CCL18, CCR4, CCR6, CCR7, CD28, CD34, CDKL5, CEACAM19, CENPI,
CFAP69, CHD7, CLEC17A, CMB9-22P13.1, CNGB1, COA7, CSPG4P12, CTB-134H23.3, CTD-2349B8.1, CTD-3105H18.14, CUBN, CYB5R2, DET1, DNAAF4, DNAJC22, DNAJC5B, DNAL1, DRC3, DZIP1, EFCAB12, EFHC1, ELMOD3, ENC1, EPB41L4A, EPHA4,
ERCC8, EREG, EXD1, F13A1, FADS6, FAM151B, FAM169A, FAM219B, FAM221B, FBXL4, FBXO27, FCRL1, FCRL3, FCSK, FEM1C, FGF5, FRMD4A, FSD1L, FUT1, GCNT4, GDNF, GOT2, GPR137C, GRIK2, GTF2H2C_2,
GTF2IP7, GZMK, HAMP, HEATR6, HRG, HSD17B7P2, HSPG2, HYLS1, ICA1L, INTU, IQCK, ITGA5, ITGB4, KCNG4, KCTD1, KIF13A, KLC2, KLF2P4, KLF3, KLHL33, KLRG1, L2HGDH, LGR6, LILRB5, LINC02210,
LONP1, LRRC49, MAN1B1, MBTPS1, MCUB, METTL2A, MMAA, MRPS15, MS4A1, MS4A7, MSS51, MTFR1L, MYH3, NANS, NAP1L6P, NCKAP1, NDRG2, NME6, NSG1, NTRK3, NUDT6, NUGGC, OCEL1, OLA1P2, OLA1P3,
ORC6, PAK4, PATJ, PCDHB1, PCDHGA6, PELI2, PFAS, PIGA, PLA2G4D, PLEK, PLEKHM3, PLXNA2, PNPLA1, POU6F1, PPARGC1B, PPIAL4G, PPIL6, PRIM2, PRKN, PRND, PRR23C, PRR27, PSTK, QTRT1, RAB33B,
RBM20, RBM48, RGSL1, RNF130, RP11-266L9.1, RP11-286N22.8, RP11-619A10.1, RP11-690G19.4, RP1L1, RP5-1198O20.5, RP5-994D16.11, RPS6KB2, S1PR1, SANBR, SAV1, SETD7, SHE, SIPA1L2, SLC13A4, SLC1A2, SLC22A20P, SLC24A4, SLC25A21, SLC25A39, SLC47A1,
SLC52A1, SLC6A8, SLCO5A1, SMIM11B, SMU1, SNAPC3, SNTG1, SORL1, SPATA17, SPATA31A7, SPATA7, SPICE1, SRRD, ST13P15, ST18, ST7, SYNPO2, SYT12, TANGO2, TC2N, TCF7, TCTN2, TM4SF19, TMEM130, TMEM266,
TMEM268, TMPRSS2, TRIM5, TRIM73, TRMT2B, TSPAN10, TTC16, UBE2L5, USP27X, USP28, VPS25, WBP2NL, WDR17, WDR93, WFDC1, YWHAQP5, ZMAT1, ZNF14, ZNF396, ZNF532, ZNF548, ZNF677, ZNF718, ZNF724, ZNF780A

Study: GSE145896
